# CPC002 PC3 24H-puromycin hydrochloride-10.0

Organism: Homo sapiens
Source: Enrichr library LINCS L1000 Chem Pert
Set type: genes differentially expressed after treatment with a drug or compound
Resource: https://clue.io/

Up-regulated or higher (121):
- A4GALT (alpha 1,4-galactosyltransferase (P1PK blood group))
- ACAP1 (ArfGAP with coiled-coil, ankyrin repeat and PH domains 1)
- ADAMTSL3 (ADAMTS like 3)
- ADH5 (alcohol dehydrogenase 5 (class III), chi polypeptide)
- ADIPOR1 (adiponectin receptor 1)
- AKAP8L (A-kinase anchoring protein 8 like)
- AKAP9 (A-kinase anchoring protein 9)
- AP2S1 (adaptor related protein complex 2 subunit sigma 1)
- APBB1 (amyloid beta precursor protein binding family B member 1)
- APOE (apolipoprotein E)
- ATN1 (atrophin 1)
- ATP5F1D (ATP synthase F1 subunit delta)
- BAP1 (BRCA1 associated deubiquitinase 1)
- BEX4 (brain expressed X-linked 4)
- BFSP2 (beaded filament structural protein 2)
- BSPRY (B-box and SPRY domain containing)
- BTN3A3 (butyrophilin subfamily 3 member A3)
- C11orf71 (chromosome 11 open reading frame 71)
- C5 (complement C5)
- CACNG5 (calcium voltage-gated channel auxiliary subunit gamma 5)
- CALM3 (calmodulin 3)
- CAPN10 (calpain 10)
- CASP1 (caspase 1)
- CASP6 (caspase 6)
- CCDC25 (coiled-coil domain containing 25)
- CCL25 (C-C motif chemokine ligand 25)
- CCNA2 (cyclin A2)
- CCT6A (chaperonin containing TCP1 subunit 6A)
- CELF3 (CUGBP Elav-like family member 3)
- CHMP4A (charged multivesicular body protein 4A)
- CILP (cartilage intermediate layer protein)
- CLEC16A (C-type lectin domain containing 16A)
- CNTN1 (contactin 1)
- COPZ2 (coat protein complex I subunit zeta 2)
- CYP2R1 (cytochrome P450 family 2 subfamily R member 1)
- DCN (decorin)
- DDX28 (DEAD-box helicase 28)
- DICER1 (dicer 1, ribonuclease III)
- DIXDC1 (DIX domain containing 1)
- DOCK6 (dedicator of cytokinesis 6)
- EDEM3 (ER degradation enhancing alpha-mannosidase like protein 3)
- EPOR (erythropoietin receptor)
- ESR1 (estrogen receptor 1)
- ETV2 (ETS variant transcription factor 2)
- EZH1 (enhancer of zeste 1 polycomb repressive complex 2 subunit)
- FAH (fumarylacetoacetate hydrolase)
- FGA (fibrinogen alpha chain)
- FNBP1 (formin binding protein 1)
- FOSL2 (FOS like 2, AP-1 transcription factor subunit)
- FSCN1 (fascin actin-bundling protein 1)
- GDI2 (GDP dissociation inhibitor 2)
- GOLGA1 (golgin A1)
- GSTA3 (glutathione S-transferase alpha 3)
- HADHA (hydroxyacyl-CoA dehydrogenase trifunctional multienzyme complex subunit alpha)
- HFE (homeostatic iron regulator)
- HINT1 (histidine triad nucleotide binding protein 1)
- HNF4G (hepatocyte nuclear factor 4 gamma)
- HNRNPDL (heterogeneous nuclear ribonucleoprotein D like)
- HSP90B1 (heat shock protein 90 beta family member 1)
- HSPH1 (heat shock protein family H (Hsp110) member 1)
- IGHM (immunoglobulin heavy constant mu)
- IRS4 (insulin receptor substrate 4)
- KCNK1 (potassium two pore domain channel subfamily K member 1)
- KDM4A (lysine demethylase 4A)
- KIF5C (kinesin family member 5C)
- MAP2K2 (mitogen-activated protein kinase kinase 2)
- MAP3K7 (mitogen-activated protein kinase kinase kinase 7)
- MEIS3P1 (Meis homeobox 3 pseudogene 1)
- MELK (maternal embryonic leucine zipper kinase)
- MNAT1 (MNAT1 component of CDK activating kinase)
- MPC2 (mitochondrial pyruvate carrier 2)
- MPIG6B (megakaryocyte and platelet inhibitory receptor G6b)
- MTMR2 (myotubularin related protein 2)
- NBR1 (NBR1 autophagy cargo receptor)
- NCR3 (natural cytotoxicity triggering receptor 3)
- NFIB (nuclear factor I B)
- NOX4 (NADPH oxidase 4)
- NPEPL1 (aminopeptidase like 1)
- NQO2 (N-ribosyldihydronicotinamide:quinone dehydrogenase 2)
- NREP (neuronal regeneration related protein)
- OGFOD3 (2-oxoglutarate and iron dependent oxygenase domain containing 3)
- PHGDH (phosphoglycerate dehydrogenase)
- PHKB (phosphorylase kinase regulatory subunit beta)
- PKLR (pyruvate kinase L/R)
- PKP3 (plakophilin 3)
- PLSCR2 (phospholipid scramblase 2)
- PLXDC1 (plexin domain containing 1)
- PLXNA1 (plexin A1)
- PODXL (podocalyxin like)
- POU5F1P4 (POU class 5 homeobox 1 pseudogene 4)
- PRCP (prolylcarboxypeptidase)
- PRX (periaxin)
- PTK2B (protein tyrosine kinase 2 beta)
- PUDP (pseudouridine 5'-phosphatase)
- RABL6 (RAB, member RAS oncogene family like 6)
- REEP4 (receptor accessory protein 4)
- REG1CP (regenerating family member 1 gamma, pseudogene)
- REX1BD (required for excision 1-B domain containing)
- RFPL2 (ret finger protein like 2)
- RGS5 (regulator of G protein signaling 5)
- RITA1 (RBPJ interacting and tubulin associated 1)
- RPA1 (replication protein A1)
- RPL18 (ribosomal protein L18)
- RTCB (RNA 2',3'-cyclic phosphate and 5'-OH ligase)
- SERPINB13 (serpin family B member 13)
- SLC27A3 (solute carrier family 27 member 3)
- SLC29A1 (solute carrier family 29 member 1 (Augustine blood group))
- SLC35A1 (solute carrier family 35 member A1)
- SMC1A (structural maintenance of chromosomes 1A)
- SOX11 (SRY-box transcription factor 11)
- SPACA9 (sperm acrosome associated 9)
- SPPL2B (signal peptide peptidase like 2B)
- STIMATE (STIM activating enhancer)
- TAF4 (TATA-box binding protein associated factor 4)
- TFPI (tissue factor pathway inhibitor)
- UBE2C (ubiquitin conjugating enzyme E2 C)
- UBQLN2 (ubiquilin 2)
- VWA7 (von Willebrand factor A domain containing 7)
- WNT7A (Wnt family member 7A)
- WSB2 (WD repeat and SOCS box containing 2)
- ZW10 (zw10 kinetochore protein)

Down-regulated or lower (165):
ABHD5 ACTB ADAM5 AFF1 AHNAK AKR1C1 AKT3 ALDH7A1 AMACR AMH AP1M2 AP4E1 APC2 AQP4 ARF4 ARHGAP25 ARHGAP35 ARHGDIB ARMC8 ARPC2 ARPC4 ARPP19 ART3 ASAP3 ASB1
ASB4 ASMT ATP5F1C ATP5MJ ATP6V1D AXIN1 BAD BCKDHB BEGAIN BHLHE40 BMP1 BNIP3L BTG2 BTN3A1 C2 C2CD2 CACNA1I CALD1 CALM3 CALR CAMKK2 CAPNS1 CARMIL1 CCDC33 CCDC40
CCL19 CCL5 CD164 CD209 CD47 CD84 CD86 CDC14A CDC14B CDK5RAP3 CDKL5 CENPA CEP97 CES3 CHCHD7 CHI3L1 CHIC2 CHN2 CHRNG CLDN18 CLTCL1 CMA1 CNOT4 CNTNAP1 COL4A6
COL5A1 COPB2 CPNE6 CRB1 CRIM1 CROCCP3 CRYAB CRYZ CSNK2A1 CSPG4 CTAG2 CTNNA1 DAG1 DAXX DCAF6 DCAKD DCP1A DCTN1 DEGS1 DHX9 DICER1 DNPH1 DUSP3 EFNA4 EHMT1
EIF2B3 ELF4 ELP5 ENOPH1 EPHA3 ERBB2 EVA1B FERMT2 FGF18 FGFR1 FIS1 FLJ11292 FMO5 FRMD4B FXYD6 GFI1B GJB5 GORASP2 GPATCH3 GPATCH8 GPSM2 GRB10 GRK3 HACD3 HBQ1
HEBP1 HESX1 HLA-DMA HLTF HNF4A HOOK1 HR44 HROB IKBKB INTS3 KEAP1 KIAA0753 KNL1 KYAT3 LINC00574 LINC01565 LSR MACF1 MAPKAPK2 MMP1 MYL9 NUP133 OXCT1 PIK3R3 PRKACA
PSME2 PSMG1 RPS6 SATB1 SH3BP5 SRC STAT5B TGFBR2 TIMM17B TNFRSF21 TRIM2 ZC2HC1C ZDHHC6 ZMYM2 ZNF862
